# MIR221_KD_GDS4054_455_human_MCF7 breast cancer cells (fulvestrant-resistant)

Organism: Homo sapiens
Source: Harmonizome dataset GEO Signatures of Differentially Expressed Genes for Gene Perturbations
Set type: gene perturbation
Association: gene-gene associations by differential expression of gene A following perturbation of gene B
Measurement: gene expression by microarray

Increased expression (241):
ABCD2 ACTR2 ADAMDEC1 ADI1 ADNP ADNP2 AFG3L2 AKR1C2 ALDH2 AP3S2 APOF ARF4 ARHGAP36 ARL8B ASGR1 ASIC5 ATP9B AXL B3GALT5 C4orf54 CAGE1 CAPNS1 CBLIF CBLN2 CCDC54
CDC14C CDC25B CDC50A CDK5RAP3 CDKL1 CEACAM19 CHST14 CIMIP2B CIRSR CLDN8 CLMN CMA1 CMC2 COL6A3 COQ5 CRTAM CUL3 CXCL13 CYP4F22 DBIL5P2 DCAF6 DENND4A DIPK1B DISC1FP1 DMBX1
DMRT1 DNAH1 DYDC1 DYNLL2 EFR3B EHD3 EID2B EN1 ENTPD5 ERH EXOC1 FAM169BP FASTKD2 FCGR1A FOXJ1 FOXRED2 GADL1 GC GJA1 GPR174 GPX3 GRB7 GSDMB GYS2 HACE1
HDAC7 HNF4A-AS1 HOXA-AS3 HSPA5 ICAM2 ICMT-DT IGSF21 ILF3 ITFG2 KBTBD3 KCNC1 KDM3B KDSR KLHL15 KLKB1 KRTAP4-4 LCT LINC00029 LINC00113 LINC00319 LINC00358 LINC00567 LINC00656 LINC01165 LINC01213
LINC01426 LINC01530 LINC02915 LOC100129198 LOC100130078 LOC100131508 LOC100132167 LOC100287015 LOC100506071 LOC100507065 LOC100507073 LOC100507397 LOC101927124 LOC101927869 LOC101928167 LOC101928283 LOC101928622 LOC158434 LOC285500 LOC285957 LOC642426 LOC643549 LRRC3B LRRC63 LYN
MAGEF1 MAGI1 MGC16025 MKKS MKNK2 MMP3 MPEG1 MRPL47 MRPS14 MSN MVK NANOG NDUFA12 NEXN-AS1 NFIA-AS1 NNT NPY5R NRG4 NSAP11 NUP107 NUP160 NUP37 OIP5 OR10A5 OR1G1
OR2A4 OR2L13 OR5J2 OR9A1P P2RY13 PCDHB6 PCED1A PDE6C PGAP6 PITPNA PLA1A PLEKHA8P1 PLOD2 PMFBP1 PNLDC1 POU3F3 PRG3 PRPS1L1 PSG11 PSMB1 R3HCC1 RALA RBBP6 RBSN RD3
RNASE7 RNF214 RNF7 ROPN1 RPL17 RTN2 S100Z SENP3 SERPINA4 SFTA1P SFTA2 SIPA1 SLC12A5 SLC39A12 SLC7A7 SLC9A3-OT1 SMIM12 SMURF1 SOX2-OT SPATA19 SPINK2 SRMS SSX7 ST13 ST3GAL6
ST8SIA6-AS1 STARD7 STEAP4 TAAR1 TAFAZZIN TAMM41 TCEAL8 TERF2 TERLR1 TEX36-AS1 THOC1 TLE1 TLE5 TLR8-AS1 TMEM38A TMEM8B TMEM9B TOMM40 TREML1 TREML5P TRH TRIML2 TSNARE1 TSSK3 TTC29
UFC1 UGT2B4 USP16 USP33 USP47 VPS4A WNT7A XAGE2 ZBTB21 ZDHHC16 ZFHX4 ZIC3 ZNF157 ZNF224 ZNF561-AS1 ZNF570

Decreased expression (233):
AFF1, AFTPH, ANKRD49, APBB1, ART3, ASMTL, ATP1B2, ATXN8OS, B3GAT1, BARX1, CA14, CDK5R2, CDY1, CEP43, CHDH, CHRAC1, CITED2, CLCN2, CLEC14A, CNFN, COPB2, COQ7, CORO7, CPO, CRBN,
CRISP2, CRLF2, CRYBB3, CYBA, CYP4F30P, CYP7B1, DAW1, DCTPP1, DENND5B, DGUOK, DICER1-AS1, DLAT, DLGAP1-AS3, DSG1, EBPL, EFNA4, EID2, ELK1, ELP6, ERMN, ESYT3, FAM178B, FAR2P2, FGF10-AS1, FLG2,
FOXO4, FPGT, FSHR, FXYD4, GAFA3, GAPT, GGA3, GIMAP2, GRHL3, GRK4, GYPB, H2BC6, HCP5, HMX1, HSP90AB1, HSPA13, IFNA1, INHA, INHBE, INTS4P1, IRGQ, ISG20, ITGB1BP2, IYD, JAK1,
KCNH1, KCNK1, KERA, KIAA1217, KRT76, LEP, LETMD1, LHX8, LIFR-AS1, LINC00242, LINC00276, LINC00844, LINC00917, LINC00923, LINC00928, LINC00973, LINC01204, LINC01490, LINC01516, LMNB2, LOC100240735, LOC100288590, LOC100505711, LOC101927282, LOC101927292,
LOC101927450, LOC101928417, LOC101928446, LOC101928565, LOC101929153, LOC101929196, LOC101929210, LOC101929586, LOC283278, LOC284014, LOC285819, LORICRIN, LRRIQ1, LYNX1, MAB21L1, MAGI2-IT1, MAP3K15, MAP7D2, MGARP, MICU3, MIOX, MMP10, MOGAT1, MORC1, MPZL3,
MRM2, MTMR4, MUC7, MZT1, NAGS, NAPG, NCKAP5, NDUFAF2, NECAP1, NEUROG1, NIPBL, NLRP9, NME6, NME7, NMRAL1, NPBWR1, NSA2, OLFM4, OLIG1, OR10A3, OR11A1, OR5P2, PASD1, PCDHB2, PCMT1,
PDPK1, PFDN6, PHF12, PIK3C2G, PIK3IP1-DT, PLD5, PLIN4, PMS2P1, POLR2L, PPA2, PPIE, PRDX4, PRO1082, PSMA5, PSMB8, PTCD3, PTCH1, PTH, PURA, PYY2, RAB5A, RABGGTB, RACK1, RAI2, RARS1,
RBL1, RBM47, RETREG2, RIN1, RLIM, RNF217-AS1, RSPRY1, RTP4, SACK1E, SAMMSON, SDCBP, SDCBP2-AS1, SERPINF1, SFXN3, SGCZ, SIGLEC17P, SIGLEC7, SLC13A4, SLC15A3, SLC26A11, SLC4A11, SLC5A8, SLIRP-OT1, SMIM10, SNIP1,
SNORD114-3, SOX14, SOX9, SP3P, SPATA41, SPR, SPTBN2, SRSF9, STXBP5-AS1, SUSD4, TARP, TASP1, TBR1, TCEAL9, TDP2, TEAD2, TGFA, TMT1A, TRPC5, TSC22D4, TSTD2, TTLL2, UBE2G2, UGGT2, UMODL1,
VEPH1, VPS13A-AS1, VTA1, WDR86-AS1, XGY2, ZIM3, ZNF419, ZNF663P

Study: GDS4054
Link: http://www.ncbi.nlm.nih.gov/geo/query/acc.cgi?acc=GDS4054
